Set: LJP006 MCF10A 24H-geldanamycin-0.37
Species: Homo sapiens
Database: Enrichr library LINCS L1000 Chem Pert
Set type: genes differentially expressed after treatment with a drug or compound
Resource: https://clue.io/

Up-regulated or higher (191):
ABHD4, ACKR3, ADA, ADIPOQ, ADIRF, AGR2, AKR1C1, AKR1C2, ALDH5A1, ANGPTL2, ANXA4, APOD, APOL1, AQP1, AQP3, ARL6IP5, ASS1, ATP5MC2, ATP6AP1, ATP9A, ATRX, AVPI1, BASP1, BBX, BCAM,
BCL6, BNIP3L, C1orf115, C1orf54, CA11, CALCOCO1, CBLB, CCN5, CCNG2, CCPG1, CD14, CD36, CD55, CD59, CD99, CDIPT, CDK19, CEBPA, CFB, CFD, CGA, CLEC3B, CPA3, CTSF, CTSK,
CYFIP2, DAB2, DAG1, DCN, DDR1, DEFB1, DHRS3, DLG5, DNAJB2, DNASE2, DSP, EFEMP1, EFNA1, EPAS1, EPHX1, ERBB2, ERBB3, FABP4, FAM13B, FAXDC2, FBLN1, FBLN2, FCGRT, FOXO4, FTH1,
FXR1, GABARAPL1, GABARAPL2, GATA3, GDF15, GDPD5, GLUL, GNPTAB, GOLGB1, GPNMB, GPRC5B, GPX3, GRN, GSE1, GSN, H1-2, H2AC6, H2BC12, HEY1, HSP90B1, HSPA2, HSPB8, IDS, IFITM1, IGFBP3,
IL2RB, IQGAP1, ISYNA1, KCNJ2, KIF2C, KLHL24, KRT19, KRT8, LAMB2, LAMP2, LGALS3BP, LITAF, LTBP3, LXN, MAF, MAGED2, MATN2, NBR1, NDRG1, NNT, NR3C1, NUCB2, NUPR1, OPTN, ORAI3,
P4HTM, PBX1, PBXIP1, PDCD4, PDLIM1, PERP, PIK3C2B, PIK3R3, PINK1, PLIN1, PLIN2, PLPP3, PNPLA2, PNRC1, PPL, PROS1, PRSS23, PSAP, PTGES, PTN, QPRT, RAB5B, RARRES1, RASGRP1, RBP4,
RCN1, RETREG1, RGCC, RNASE1, S100A4, SCD, SCUBE2, SELENBP1, SELENOP, SEMA3C, SERPINB3, SERPINB4, SERPINF1, SIDT2, SLC25A14, SLC2A1, SLC2A10, SLC7A7, SQSTM1, ST6GALNAC2, STOM, SULT1A1, SYNE2, SYNPO, TFAP2A,
TFAP2C, TFPI, TMEM45A, TMEM59, TPD52L1, TRAM1, TSC22D3, TSKU, UCP2, VAV3, VNN1, VWA5A, WDTC1, WIPI1, XIST, YPEL5

Down-regulated or lower (144):
ABCE1 ACTN1 ADRB2 AK4 ANXA3 AREG ARHGDIA BOP1 C1QBP CAD CALD1 CALML4 CALR CBFB CCN1 CCN2 CCNA2 CCND1 CCNF CDC20 CDC25A CDC6 CENPU COTL1 CSE1L
CXCL8 CYCS DKC1 DTL DUSP5 DUSP6 EGR1 EIF2S1 EIF4EBP1 ELK3 ELOVL6 EMG1 EMP1 EREG ETV1 EXOSC2 EZH2 F3 FABP5 FAM216A FEN1 FGFBP1 FOSL1 GAL GART
GBP1 GINS1 GINS2 GRPEL1 HMGA2 IER3 INHBA IPO4 ITGA6 KIF14 LAP3 LBR LIPG LMNB1 LMNB2 LSM7 LTF MAK16 MALL MCL1 MCM10 MCM3 MCM4 MCM5 MCM6
MCM7 MELK MYBL2 MYC NAMPT NAV3 NET1 NOLC1 NOP16 NOP56 NPM3 NRG1 ODC1 PAICS PARP2 PDSS1 PFAS PHLDA1 PHLDA2 PNP POLR1G POLR3G POP5 PPAT PPRC1
PRKCA PRKD3 PRPF4 PRPS1 PSPH PUS1 PUS7 RANBP1 RIOX2 RMI1 RPS6KA1 RRM2 RRP12 RRS1 SERPINA1 SERPINB2 SERPINE1 SIGMAR1 SLC25A15 SLC25A32 SLC43A3 SNRNP25 SPATS2L SRM SRSF7
STEAP1 STUB1 SUV39H1 TACC3 TCL1A TFDP1 THBS1 TIMM13 TIPIN TMEM97 TNC TRIP13 UAP1 UCHL5 UPP1 VCAN VRK1 VSNL1 ZBTB18
